# CPC010 VCAP 6H-homoharringtonine-10.0

Organism: Homo sapiens
Source: Enrichr library LINCS L1000 Chem Pert
Set type: genes differentially expressed after treatment with a drug or compound
Resource: https://clue.io/

Up-regulated or higher (58):
- AMDHD2 (amidohydrolase domain containing 2)
- TGFBR2 (transforming growth factor beta receptor 2)
- HDAC6 (histone deacetylase 6)
- DTX2 (deltex E3 ubiquitin ligase 2)
- XBP1 (X-box binding protein 1)
- HAVCR1 (hepatitis A virus cellular receptor 1)
- GUF1 (GTP binding elongation factor GUF1)
- SPAG7 (sperm associated antigen 7)
- TAX1BP1 (Tax1 binding protein 1)
- TPSB2 (tryptase beta 2)
- JPT2 (Jupiter microtubule associated homolog 2)
- UBR7 (ubiquitin protein ligase E3 component n-recognin 7)
- TFCP2 (transcription factor CP2)
- NPHS2 (NPHS2 stomatin family member, podocin)
- COX7A2 (cytochrome c oxidase subunit 7A2)
- TESK1 (testis associated actin remodelling kinase 1)
- TCF12 (transcription factor 12)
- UCP3 (uncoupling protein 3)
- KIAA0509
- TCP10L (t-complex 10 like)
- TAF4 (TATA-box binding protein associated factor 4)
- CACNG5 (calcium voltage-gated channel auxiliary subunit gamma 5)
- BCR (BCR activator of RhoGEF and GTPase)
- DCAF11 (DDB1 and CUL4 associated factor 11)
- TCP11L1 (t-complex 11 like 1)
- IER3IP1 (immediate early response 3 interacting protein 1)
- SKIC2 (SKI2 subunit of superkiller complex)
- RTN3 (reticulon 3)
- HADHA (hydroxyacyl-CoA dehydrogenase trifunctional multienzyme complex subunit alpha)
- BEX4 (brain expressed X-linked 4)
- NR4A3 (nuclear receptor subfamily 4 group A member 3)
- C11orf71 (chromosome 11 open reading frame 71)
- PPFIBP2 (PPFIB scaffold protein 2)
- IL22RA1 (interleukin 22 receptor subunit alpha 1)
- IGF2BP2 (insulin like growth factor 2 mRNA binding protein 2)
- NRP1 (neuropilin 1)
- TBC1D1 (TBC1 domain family member 1)
- MTCL1 (microtubule crosslinking factor 1)
- ITGBL1 (integrin subunit beta like 1)
- LMO4 (LIM domain only 4)
- PPIA (peptidylprolyl isomerase A)
- NPHS1 (NPHS1 adhesion molecule, nephrin)
- DHRS7 (dehydrogenase/reductase 7)
- TMCO1 (transmembrane and coiled-coil domains 1)
- MPP3 (MAGUK p55 scaffold protein 3)
- COX7B (cytochrome c oxidase subunit 7B)
- LAMA2 (laminin subunit alpha 2)
- B9D2 (B9 domain containing 2)
- DTNA (dystrobrevin alpha)
- OSGIN1 (oxidative stress induced growth inhibitor 1)
- TMPRSS3 (transmembrane serine protease 3)
- KDM4A (lysine demethylase 4A)
- ITGA2B (integrin subunit alpha 2b)
- AASS (aminoadipate-semialdehyde synthase)
- ABCC5 (ATP binding cassette subfamily C member 5)
- AGO2 (argonaute RISC catalytic component 2)
- AQP1 (aquaporin 1 (Colton blood group))
- HOMER2 (homer scaffold protein 2)

Down-regulated or lower (40):
- AP3S2 (adaptor related protein complex 3 subunit sigma 2)
- ARHGAP25 (Rho GTPase activating protein 25)
- ARTN (artemin)
- ASGR2 (asialoglycoprotein receptor 2)
- ASPN (asporin)
- BAD (BCL2 associated agonist of cell death)
- BRCA2 (BRCA2 DNA repair associated)
- CAPRIN2 (caprin family member 2)
- CASP7 (caspase 7)
- CDC25A (cell division cycle 25A)
- CDH2 (cadherin 2)
- CDK10 (cyclin dependent kinase 10)
- CDK2 (cyclin dependent kinase 2)
- CENPC (centromere protein C)
- CHIC2 (cysteine rich hydrophobic domain 2)
- CIB2 (calcium and integrin binding family member 2)
- CNOT4 (CCR4-NOT transcription complex subunit 4)
- COPB2 (coat protein complex I subunit beta 2)
- CRYZ (crystallin zeta)
- DAXX (death domain associated protein)
- DLK2 (delta like non-canonical Notch ligand 2)
- DNAJB4 (DnaJ heat shock protein family (Hsp40) member B4)
- DNAJC9 (DnaJ heat shock protein family (Hsp40) member C9)
- ECEL1 (endothelin converting enzyme like 1)
- EED (embryonic ectoderm development)
- EML3 (EMAP like 3)
- ERG (ETS transcription factor ERG)
- GOSR1 (golgi SNAP receptor complex member 1)
- GRN (granulin precursor)
- HFE (homeostatic iron regulator)
- KIFBP (kinesin family binding protein)
- MAP7 (microtubule associated protein 7)
- MARCKS (myristoylated alanine rich protein kinase C substrate)
- PTK2 (protein tyrosine kinase 2)
- RAB27A (RAB27A, member RAS oncogene family)
- SLC35F6 (solute carrier family 35 member F6)
- SMNDC1 (survival motor neuron domain containing 1)
- SRC (SRC proto-oncogene, non-receptor tyrosine kinase)
- STAT5B (signal transducer and activator of transcription 5B)
- TBP (TATA-box binding protein)
